Organism: Homo sapiens
Source: Enrichr library LINCS L1000 Chem Pert
Set type: genes differentially expressed after treatment with a drug or compound
Resource: https://clue.io/

Up-regulated or higher (166):
CALM1, HLA-DRA, APBA1, BOP1, CALCRL, H4C4, LAMA2, APLNR, CDC20, DDX27, BAD, ADAR, PSG1, BCAT1, ZSCAN2, BDH2, KIT, COLGALT2, MTF2, LDLRAP1, LHCGR, SYTL2, KLHL26, DOCK9, IL27RA,
ARID1A, ACSBG1, HESX1, CCL5, CREB3L1, GABRA6, DPT, ATP6V1F, UTP14A, APOOL, COL8A1, APOE, EPOR, FNDC4, ABI2, TRIM2, IGFBP1, COX7C, OR2J3, CRB1, NRP1, DICER1, CGGBP1, CTRL, ANGPT2,
ARHGEF6, DSN1, DPY19L2P2, ARMCX6, APRT, CCR3, ERG, KIF17, AKR1C1, ARL4C, AOAH, BAX, DPYD, DDX17, ERAP1, DMWD, EHMT1, OPLAH, BTF3P11, ADCYAP1, ADAMTS7, GYS1, ARTN, BCAP29, AKT3,
CPA2, SPAG1, ITGB3, DAG1, PRKCI, DDIT4, CDK1, ASAP3, CEP85, BABAM2, CALU, AKAP10, ABCF2, RRN3, CSF1, BMP10, H2BC21, TGM2, GJB3, ABHD6, GULP1, FBXL12, GABBR1, ABCD1, HHEX,
AURKA, ATP6V0C, TCERG1, APOB, IL1R2, SKIC2, ARIH1, CDH2, TAOK2, CLEC4M, KATNA1, POGLUT2, BLOC1S1, ANK2, GSTZ1, PLS1, CPNE3, MIF, HTR5A, ANXA2P2, AHCYL2, EID1, NR2F6, PMPCA, CLDN15,
BTN3A3, ZSCAN18, ARFGAP1, NRTN, TRIB3, DHRS2, NR1H2, NRSN2, ATF5, ADRB2, NOSIP, NRG1, BLNK, ARPC2, SNX6, ATG9A, ST3GAL6, MARCKS, NTRK2, ANGEL2, DDX31, GPRASP3, GP2, CYLD, DHRS12,
BCL6, ZNF593, DLGAP2, B3GNT3, ACOT9, STX4, ATP6V0A1, FRMPD4, BTBD7, ATP6V1C1, GZMK, DNASE2, SLC14A2, GPC4, CCDC91, ADIPOR2

Down-regulated or lower (38):
AK2 BHLHE41 CHD3 CLN5 CPM DTNA ECD EDA2R EIF3M FBXO9 FLVCR2 GAS2 HAVCR1 HTR3A IFT122 IL13RA1 IQSEC3 LMX1B LRRC15 LTBP3 MAP3K3 MIS18A MPZL1 OTOF OXA1L
PKLR PLXDC1 PLXNA1 PPAT PRPF31 RBKS RFX5 RPL18 SOX11 TBPL1 TNIP1 WNT7A ZNF83

Gene list: CPC006 A673 6H-BRD-K53903639-80.0
